Organism: Homo sapiens
Source: Enrichr library Sciplex Drug Perturbation Signatures 2025
Set type: genes differentially expressed after treatment with a drug or compound
Resource: https://jaspar.elixir.no/

Up-regulated or higher (498):
EIF3B ENSA TASOR2 CELF1 FOXA1 SEL1L GDF15 REV1 ANXA7 POLR1D LRPPRC GRB2 CCND1 CLDN3 RBM14-RBM4 PPFIA1 RAB11FIP1 RPAP2 VTA1 PHF3 EIF3D DCDC2 MEAF6 CLU EPB41L5
RPS29 KRT8 MTHFD1L ITCH WDR59 NUFIP2 EEIG1 PRPF40A TET3 EPB41L1 TAF3 CDR2 AAGAB GPR75-ASB3 METTL6 PCNP KRT19 RAB21 AEBP2 APTX PSME4 TRA2A NAA15 BCL2L1 AGAP1
VEZF1 RASSF3 EZR TBC1D9 ARPC2 SEM1 MRPS23 KPNB1 HERC4 TANC1 RAB10 ZBTB10 RPL35A KIFBP ZC3H18 ZNF451 GNA13 ZNF292 BCAS2 RAD51C PPM1D DAAM1 AIMP1 OLA1 SLC19A2
SLC25A2 LRRC69 YTHDF2 COP1 MPP2 CSNK1G1 IREB2 PER2 KIAA0232 RPS12 METRN FLNA GATAD2A YY1 MYL12B BRWD1 UTP23 MYH9 ARIH2 ZNF609 CLIP1 ANKRD11 FOXK2 MYO1E RAB7A
TTC6 GAK FBXO22 MLPH TNRC6A EIF2AK3 RPL30 MRPL13 SLC3A2 RPS19 ANKRD27 RARA URB1 SETD5 IFT43 BAIAP2L1 SARS2 RND3 JUP MXD4 PAPSS2 RYBP DLG1 KMT2C PPHLN1
CA12 WAC KLF6 ATP5MC2 GPBP1 PICALM PAWR EPS15L1 TXNRD1 GPATCH2 OCLN ZMYM5 RNF4 SOS1 CENPP DDX56 SERINC5 UPF1 RUBCN TBC1D8 H2AC6 FRMD8 PPP2CB BRD4 YWHAG
SLC43A2 SPTLC2 LPP BSG ERRFI1 AFTPH FUT8 PHLDA3 MYL12A LARP4B PACS2 PRAG1 VPS53 RNPS1 MCCC2 HNRNPC STK38 RFX7 POM121C RPL38 PARD6B FBXO42 PTPN1 SESN2 TSPAN15
RPL15 CLMN TAF15 GPATCH2L AQR DNM3 CCDC125 MIDEAS RC3H1 DNAJC11 OTUD7B EFCAB14 SLC30A9 VGLL4 PALS1 DNAJC5 AGFG1 MACC1 PABPC1 MED12 RCC1 ZNF706 ACTN1 DDI2 PKN2
CTBP2 DNAAF3 PUM1 CREBZF PHF20L1 NEK9 TRPM7 ZBTB11 LEKR1 IFI6 TFF1 HELZ MYOF MINDY1 NPC1 UPF3A HAGH CSTF3 ASH1L WDR20 LASP1 ACYP2 PPP6C STX3 CLTA
CLDN4 RPS5 KMT2E HIPK1 SYT10 ARID4A MYO1B YLPM1 UBE3C THOC2 WWP1 PRKCA MYO10 PCGF3 NKTR RPL12 RAB6A CSNK1D SERPINA2 EEF2 TOB1 PTK2 TOP1 MB21D2 COX8A
PUM2 CSE1L TBK1 IST1 RBM15 ELP2 TBC1D14 SAMD4A IMMP2L SENP5 FBXL18 E2F3 SESN1 TERF2IP SYTL2 ANKRD17 NFAT5 RBMS1 PRSS23 MDM4 VMP1 ETFA LAMTOR1 ZFC3H1 RAP2B
MDM2 P3H4 PGPEP1 ERN1 RGS6 PUM3 ZNF217 ZNF791 FAM168B LARP4 MARVELD2 REV3L FBXW7 ZCCHC7 TRRAP UBQLN1 SUSD6 BMERB1 RCL1 ST3GAL1 DTNA PPCDC PDE4D CRK CCAR1
DENND4C ZNFX1 RPL39 ASCC3 NKAIN1 FRS2 H2BC5 SUPT20H RPLP1 DPM1 AXIN1 NAA50 ZCCHC14 RBM39 PAPOLA DPP8 HERC1 RPL28 ADD1 ZNF3 SDC4 TNFRSF10A ZC3H14 XPNPEP3 CLNS1A
PTEN DNAAF9 CHEK2 PSMC2 RIOK3 SEC11A CNBD1 SCRIB HECTD4 FZR1 SEPTIN9 GTPBP4 WWC1 GPRC5A MGAM OGA N4BP2L2 RHPN2 NUMB ARIH1 EEF1D TSLIG1 MSH4 GCH1 ELF3
USP34 ABTB2 ATXN2 ZKSCAN1 RAB1A KIF2A RPS11 COQ10B ELOF1 YARS1 TP53INP1 KDM4B DENND1A SRRM2 ATP5MG UBA52 FLVCR2 MAP4K3 TAF1 USP15 TMEM260 ZFP36L1 DIS3L2 ACTR2 STC2
POLR2B BRD10 TIGAR TMOD3 BABAM2 DGKE DENR SETD3 ANXA2 GSN MSL2 RPS4X SPATS2L HIF1A SEC14L1 ZFR THRAP3 MRPS34 CLTC RAP1B SETDB1 KPNA6 KPNA4 MRTFA NPEPPS
ZMAT3 WDR37 ZFAND3 ATP6V1A KRT15 GOLGA8B CTNND1 PSMD12 JMJD1C MAP4 KRT18 ZNF654 AAK1 WDR73 UIMC1 TRIM37 IFRD1 E2F6 CDKL1 TMEM165 FAR1 ZNF638 GSK3B ANKUB1 SULF2
TCF12 TMEM144 PTRH2 PTCD3 PSD3 NGDN PLEKHB2 HM13 EP400 TFRC ZNF586 PA2G4 RAD23B UBE2E1 NCOA4 USP36 MTFR1 CUEDC1 TOM1L2 WDR43 WAPL RARS2 BOD1L1 CDPF1 ZNF207
USP6NL NAV1 CDC42SE1 MPRIP MAPK8IP3 TEX14 CEP95 SMAD3 FOXK1 RLF EIF5B KPNA2 UBE2G1 ACTN4 TATDN1 ITGB1 TAF7 ADAM10 MREG DHX32 SH3BP5 PPP4R3A ICE2 DDB2 DNAJC2
UBE2G2 SERF2 KIF3B KRT80 NIPBL PPM1B PPP2R2D PIP5K1A PCNX1 CSRP1 PKP4 MYH14 MXD1 RRM2B IGFBP5 MARCHF7 MIDN CAB39 MYLIP ARMH4 DCTN5 RARS1 PDZD8

Down-regulated or lower (498):
ABCA12, ABCB9, ABCC5, ABHD12, ABR, ACSL3, ACTG1, ADARB1, ADCY9, ADGRV1, ADNP, AFG2A, AGO3, AGR2, AHNAK, AK1, AKAP1, AKAP9, ALCAM, ALMS1, AMZ1, ANAPC5, ANK3, ANKS1B, ANLN,
AP2M1, APBB2, APPBP2, APRT, AREG, ARHGAP24, ARHGDIA, ARID1B, ARID5B, ARL15, ARL6IP1, ARMC9, ASAP2, ASPM, ATE1, ATF5, ATP11C, ATP2B1, ATP8B1, ATP9A, ATRAID, ATRNL1, ATXN7, ATXN7L1, ATXN7L3B,
BAG6, BARD1, BCAS3, BCAS4, BDP1, BICDL1, BMP7, BMPR2, BPTF, BRAF, BRCA2, BRIP1, BTBD9, CACNG4, CADPS2, CALM1, CALM2, CALR, CAMK1D, CAPN8, CBFA2T2, CBX5, CCDC170, CCNI, CCSER1,
CCT3, CD24, CD81, CD9, CDC123, CDK19, CDK5RAP2, CDV3, CELSR2, CENPE, CENPF, CEP350, CERS6, CHD1, CHD4, CHD6, CLIC4, CLPTM1, CMSS1, CNKSR3, CNNM2, COBLL1, COPA, COPE, COX4I1,
CPT1A, CRACD, CRACDL, CREB1, CRTC1, CSAD, CSDE1, CSTPP1, CTNND2, CUX1, CYP1B1, CYP20A1, DAD1, DDAH1, DDHD1, DDX6, DENND1B, DHTKD1, DIAPH1, DIAPH2, DIAPH3, DIP2B, DLG5, DNAJC1, DNAJC22,
DNM2, DNMT1, DNPEP, DSCAM, DSPP, DST, DSTYK, ECE1, EEIG2, EHBP1, EIF2AK1, EIF2AK2, EIF4G1, EIF4G3, ELOVL6, EMP2, ENO1, ENPP1, EPHA4, EPHB4, EPN2, EPS8, ERBB4, ERC1, ESR1,
ESRP1, ESYT1, EVL, EXOC4, EXOC6, EXT1, FAF1, FAM168A, FAM217B, FANCA, FBP1, FBXL20, FGF13, FOXP1, FREM2, FRYL, FTSJ3, GABPB2, GALNT10, GALNT11, GALNT6, GAPDH, GATA3, GATAD2B, GFRA1,
GLCCI1, GLG1, GMCL1, GNAQ, GNB1, GNB5, GNGT1, GNPTAB, GPC6, GPR137C, GREB1, GRHL2, GSE1, GSTK1, GTF2IRD1, H1-10, H2AZ1, H3-3B, HACD3, HCFC1, HDGF, HDGFL3, HDLBP, HEATR6, HECW2,
HIP1, HIPK2, HLA-A, HMCN1, HMGB1, HNRNPA2B1, HNRNPUL1, HS3ST3A1, HS6ST3, HSP90AA1, HSP90AB1, HSPA8, HSPB1, HSPD1, HUWE1, IDH2, IGF1R, IGSF3, INPP4B, INSIG1, INTS6, IQANK1, IRS1, ITGB4, ITPRID2,
JADE2, JARID2, KAT6B, KAZN, KIAA1958, KIF13A, KIF20B, KIF23, KTN1, KYNU, LAMP2, LARGE1, LARP1, LGALS3, LLGL2, LMAN2, LOC112694756, LRCH3, LRP1B, LY6E, MACF1, MACROD2, MAGI3, MALRD1, MAML3,
MAN1A2, MAP3K2, MAP3K3, MAP3K5, MCM9, MDN1, MECP2, MGAT4A, MIPOL1, MIS18BP1, MKI67, MLLT3, MSI2, MTA3, MTDH, MUSK, MYB, MYCBP2, MYO5A, MYO9A, NAP1L1, NBAS, NBEAL1, NCAM2, NCAPD2,
NCKAP5, NCOA3, NEBL, NFATC2, NFIB, NHS, NIPAL2, NIPSNAP1, NLN, NMD3, NPAS3, NR2F2, NRCAM, NRG3, NRIP1, NSD1, NSD3, NSMCE2, NT5C2, NTN1, NUCB2, NUCKS1, NUP155, OSBPL10, PACS1,
PAN3, PARD3, PARD3B, PBX3, PCNT, PCYOX1, PDS5B, PDSS2, PDXK, PFN1, PHACTR2, PHACTR4, PHF21A, PI4KA, PIGB, PITPNC1, PKIB, PKM, PLCB1, PLCB4, PLEKHA5, PLEKHA6, PLXDC2, PMEPA1, POGZ,
POTEF, POU2F1, PPDPF, PPM1H, PPP1CA, PPP1R12B, PPP1R13B, PPP3CA, PREX1, PRKCE, PRKDC, PRLR, PROC, PRPF8, PRR11, PRRC2A, PRRC2B, PRRC2C, PTGES2, PTMA, PTPRA, PTPRF, PTPRG, PTPRJ, PTPRK,
PTTG1IP, RAB31, RABGAP1L, RACK1, RAD21, RAD51B, RAD54L2, RALGAPA1, RANBP17, RAP1A, RAPH1, RARG, RBL2, RBM47, RERE, REST, REXO2, RMND1, RNASE3, RNF130, RPL14, RPL29, RPL7A, RPL7L1, RPL8,
RPRD2, RPS17, RSL1D1, RTN3, SACK1B, SAPCD2, SASH1, SBNO1, SCAI, SCD, SCUBE2, SDK1, SEMA3C, SFPQ, SGCG, SGMS1, SH3D19, SHISA9, SIDT1, SIL1, SIPA1L1, SIPA1L3, SKAP2, SLC1A5, SLC24A3,
SLC25A1, SLC25A21, SLC25A5, SLC27A4, SLC2A10, SLC38A1, SLC39A6, SLC6A14, SLC9A7, SLTM, SMC4, SMG6, SMIM14, SMYD3, SNX29, SOX4, SPATS2, SPIDR, SPPL2A, SPTBN1, SPTSSB, SRGAP1, SSR2, STAG2, STK24,
SUCO, SYAP1, SYNE2, SYT1, TANC2, TAPBP, TAX1BP1, TBC1D5, TBL1XR1, TCF7L2, TEAD1, TENM3, TET2, THBS1, THRB, THSD4, TIAM1, TLK2, TM7SF2, TMEM150C, TMEM164, TMEM178B, TMPO, TMPRSS4, TMX1,
TOP2A, TPI1, TPM3, TPM4, TPR, TPT1, TPX2, TRERF1, TRPS1, TSC22D1, TTC28, TTC3, TTLL10, TUBA1B, TUBB, TUBB4B, TUBD1, UBB, UBE2D2, UBE4B, UBL3, UNK, USP1, USP32, USP37,
USP54, UTRN, VAV3, VKORC1L1, VPS13B, VPS72, WDFY3, WDR70, WWOX, XBP1, XPO4, XRCC5, XRN1, ZBTB37, ZBTB4, ZDHHC12, ZDHHC20, ZFHX3, ZHX2, ZHX3, ZMYND8, ZNF611, ZSWIM5

Gene set: MCF7 FLAVOPIRIDOL HCL 100NM 24H
